Organism: Mus musculus
Source: Enrichr library RNAseq Automatic GEO Signatures Mouse
Set type: genes differentially expressed between conditions of a GEO RNA-seq study

Up-regulated or higher (250):
Prdm8, Fcrl2, Upk1b, Dmrt3, Gramd2a, C1qtnf5, Hspa5, Gabrq, Rnaset2b, Hspg2, Vps25, Mfn1, Ctsa, H2-K1, Eme1, Slc6a2, Slc15a2, H2-T23, Rlbp1, Islr, Cdh1, Ccnd3, P4hb, Tspo, Mlycd,
Atp5mc1, Srsf6, Ly6a, Copz2, Cnppd1, Rcn2, MARC2, Klhl41, Dynlt2a2, Sipa1, Pcsk4, Cib1, Rpsa-ps1, Ilk, Taf7l, Castor1, Shisa2, Cyp2j6, Mrap2, Tmem86a, Gm13123, Derl1, Wfdc2, Man2b1, Col1a1,
Racgap1, Naip2, Dnase2a, Bcam, H2-D1, Tmem19, Hdac10, Slc27a1, Slc17a8, Cdkn1c, Nat8f3, Anxa3, Lgals3bp, Ltc4s, Hadhb, Or51a8, Pkp3, Fxyd1, Sfxn5, Pbxip1, Fads1, Etnppl, Tmem41b, Ctsd, Cth,
Nucb1, Lgals12, Foxd2, Hemk1, Bsg, Actg-ps1, Supt3, Ifitm2, Mmd2, Tmem208, Lrp10, Amt, Ncan, Spint2, Apoa2, Cldn2, Rpl17-ps10, Farp1, Mapk1ip1l, Eps8l1, Atp1a2, Ggh, Ctla2a, Cd9, Tc2n,
Mgp, Grin2c, Slc1a2, Atp6ap1, Snx20, Loxl3, Col17a1, Marveld3, Man1b1, Efemp2, Psap, Steap1, Tubb4b, Cdr2, Dennd2c, Ins2, Ttyh1, Cdh3, Tmem237, P3h3, Slc3a2, Tmed3, Tcn2, Clec2d, Prdx4,
Smpd2, Mrps6, Ms4a7, Serhl, Id2, Tax1bp3, Stxbp3, Slc49a4, Abtb2, Pnck, Moxd1, Cdh5, Degs1, Cp, Gjb6, Flt1, Dhrs11, Dpp7, Tuba1c, Myoc, Trf, Dio2, Zfp185, Tcap, Slc25a34,
Arhgap4, Naprt, H13, Sfrp5, Rrh, RP23-145I16.3, Stxbp6, Plek2, Slc7a10, Mettl17, Npc2, Sirpb1c, AI464131, Cltrn, Ech1, Pcolce, Cyp20a1, Etfb, Fgfr3, Folr1, Chi3l1, Poglut2, Id1, Rwdd2b, Nherf1,
Stag3, Samd11, Ctsl, Hes5, Plcd4, Slc16a8, Lama1, Hsd3b7, Lsr, Chordc1, Acadl, Bst2, Tgfbi, Lamp1, Itih3, Tlcd1, Mtg2, Gm2546, Adk, Smpd1, Cyp4f15, Pigs, Gstm2, Slc38a3, Pdrg1,
Gli3, Ccdc162, Krt18, Kdelr2, Vwa1, Pigh, Gstcd, Lta4h, Pacsin3, Ccn1, Esam, Ltbp3, Acsbg1, Abhd3, Gja4, Heph, Acadvl, Ncbp2as2, Drg2, Slc4a4, Mettl26, Mpc1, Dars2, Tmem176b, Tmem176a,
Nxph2, Kcnj10, Usp18, Edn3, Ptpn6, Hmbs, Serpinb6a, Snx5, Eng, Tspan33, Pon2, Id3, Phgdh, Gpx8, Tcirg1, Large2, Pon1, Wdr86, Frzb, Igfbp2, Ppib, Rdh5, Vasn, Tmem238, Gm13333

Down-regulated or lower (250):
Masp1 Cnot2 Dgkg Kcnk2 Dpy19l3 Rps8-ps1 Tmem184c Fam120c Myt1l Lrrc20 Ntrk3 Doc2b Rasa1 Magi2 Dlgap3 Dagla Bcl9 Zfp658 Alox8 Lct Stpg1 Arhgef28 Klk7 Synj1 Agtpbp1
Zeb2 Sez6l Rab9b Shank1 Frmpd4 Gm8281 Chlsn Igsf21 Git1 Adgrb2 Irag2 Fat3 Gm6055 Tanc1 Itga7 Pcdhga2 Spon1 Syngap1 Serpina3n Slc39a11 Efcab6 Rnf157 Lrrc4 Pnma3 Bltp3b
Sox4 Atp2b1 Pde11a Sstr3 Pcdh20 Upp2 Sipa1l3 Hmgcll1 Sipa1l1 Pcdh9 Ptprg Trpc5 Tenm3 Mthfd1l Fmr1 GM10040 Cdc42bpa Dcbld1 Mical2 Trpc4 Gria2 Arhgap35 Ptpru Kcnh5 Fxyd7
Etv1 Dennd5a Clmp 4933427D14Rik Ehmt2 Usp34 Nol4 Igsf9b Pfkfb3 Pkp4 Dscam Inhbb Slc9a1 Fasn Fosl1 Zfpm1 Arfgef3 Fbxo32 Gm10233 Ext1 Exoc6b Rasd2 Prepl Ache Tex2
Spire1 Pakap Ncoa1 Nr3c2 Lrrc7 Adgrl2 Hcn1 Gm34583 Cabp7 Ifitm10 Nap1l2 Nrsn2 Clstn2 Spred2 Gucy1a2 Cyld Kit Homer3 Shank3 Focad Cdh10 Cacna1i Gm7832 Olfml2b Agap2
Zfp558 Etl4 Hs3st4 Inpp5j Tmem8b Arhgef6 Kcnj6 Parp8 Gm20661 Zhx1 Cacna1g Fgf11 Itpr1 Fbxl16 Wnt3a Cimip2a Tesk1 Tnk2 Dnmt3b Hunk Atp2a2 Rimbp3 Zyg11b Dscaml1 Arhgap44
Tenm2 Ccnd1 Clasp2 Tpd52l1 Gm7061 Hs6st3 Nbea Klhl13 Arap2 Dock4 Kcnq2 Plekhg1 Plxna1 Pcdhgc5 Kcns3 Synj2 Gpr12 Arid1b Jcad Klk8 Klk10 St18 Zfp764l1 Parm1 Snx13
Dyrk1b Alox12b Nt5dc3 Nckap1 Slc10a3 Pcdhgb1 Pls3 Kctd15 Prrc2b Gfra2 Robo1 Cfap20dc Sema3e Arhgef17 Trhde Gm14421 Atmin Lpl Sdk2 Gm10912 Ahi1 Slc60a1 Rapgef5 Camsap2 Hes1
Kcnq3 Camta2 Rhbdl3 Dock9 Zfp84 Lrp1b Ubxn2b Nalf1 Tktl2 Acot4 Bcat1 Stat4 Slc7a1 Zfp180 Epha6 Myo5b Gm17334 AC132444.6 Cdkl3 Stxbp5l Htr2a Zfpm2 Grin2a Dab2ip Kcnq5
Usp29 Ca4 Ano5 Sntg1 Nrxn3 Fgfr1 Dok1 Tnr Mturn Csrnp3 Pik3c2b Pirt Lynx1 Wwc2 Krt79 Zfp385b Pik3r3 Stum Rerg Cbx4 Diras2 Tmprss6 Nfatc2 Cda Dgkb

Set: Ca1 Pyramidal Wfs1-Creert2 Frm1 GSE94559 1
Study: GSE94559
